Organism: Homo sapiens
Source: Enrichr library L1000 Kinase and GPCR Perturbations
Set type: genes differentially expressed after knockdown, knockout, mutation or overexpression of the named gene
Resource: https://clue.io/

Up-regulated or higher (300):
CDK5, CD86, EI24, MCM3AP, STX4, KIR2DL5A, DLK2, CTRL, ADAT1, ABHD6, AKAP9, CDC16, ZNF34, CNTRL, YES1, LOC79999, DMXL2, DYRK1B, NIPAL2, ZNF232, DOP1A, PIH1D1, KRT19P2, ZBTB40, RRP12,
TAS2R14, SMYD3, SLC37A1, SP100, LOC729164, CNNM2, ZNF14, CELF1, FSCN2, FAM182B, BCAP29, PFKFB2, CDX4, SLC12A3, SLC6A11, ZNF79, FTO, GNA13, PKLR, CCL27, ZCCHC14, SLC2A11, VRK2, YEATS2, NTN1,
GBP2, SDC2, NDST1, ULBP1, SULT1E1, MOCS3, CORT, ZNF250, APC2, TRAPPC2, GALNT3, ADAM15, TMEM8B, CSPP1, POLDIP3, PTPRA, TTC23, LOXL2, SUPT7L, DSTYK, CCZ1, ESRRB, CCDC40, VAV2, IFT27,
SLC22A7, PKNOX1, FOLH1, DLX4, AKAP17A, SEPTIN6, PPFIA2, DNAAF1, ADGRB1, PPP2R5A, RTN1, INTS7, NUP50, TTLL5, ZNF136, EFHC2, SSTR2, PPP5C, SFI1, CERS4, NTN3, LIMK2, QKI, MTNR1A, VN1R1,
E2F2, KIAA0319L, CCAR2, TXNIP, IKBKB, MED15, NINJ1, HLA-G, COL10A1, ELL, POFUT2, GC, MAPK8IP1, MMP27, NARS1, SMG6, ZER1, HRK, HTR4, KDM4A, PDCD6, FLII, NCF4, SRP14, SLC20A2,
BMPR2, PAWR, MATK, DNAH6, BRSK2, MKKS, SH2B1, EIF4G1, MOGAT2, ARSD, NAT8B, RBL2, CEBPE, SREBF2, ADGRG3, SHH, SSX1, CEP192, TKFC, KRT35, KHDC4, TCEAL1, SH3GLB1, MTUS2, H2AC13,
OPRL1, PTPN21, DYSF, TSNAXIP1, FBXO38, GPR50, TSPO2, SSTR1, ARHGEF10L, GGTLC2, PLXNA2, ETS1, ADAMTS7, HPCA, LRP2BP, XPNPEP3, JHY, DLEC1, TAOK2, NOL7, MYCNOS, GLI2, NOS1AP, DGKG, IGF2R,
IDUA, RBM12B, GYG1, SHBG, ASMTL-AS1, CA5BP1, UCP1, HNRNPH1, LRRC3, MEF2D, TUT1, ZSCAN32, KCNQ4, OBSL1, OPN1SW, BBS1, CA5B, FNBP1L, FKBP6, CKAP4, CCL1, RFX2, VPS53, MOK, PTMS,
RHOBTB2, TPPP3, CFAP46, CALCRL, AZIN1, FUBP1, FRMPD1, KCNG1, KIF3B, ZFAND3, ZFHX2, LPCAT3, ZNF710, ZNF329, NPBWR2, DDR1-DT, H2AC15, PPWD1, PRX, APBB3, VPS39, EFHC1, MAPK11, KIF25, NEU2,
PLEKHA6, KCNE1, HLA-B, IL3RA, SUN1, ESR1, MAPK8, DUX4L8, HPS6, P2RX6, MAD2L1BP, ZNF205, KCNF1, NR4A1, MYL9, COLQ, ZBTB22, ADCY9, PICK1, BPY2, PCNX2, HLA-C, EEA1, SLC12A4, ACTR8,
LY6G5C, KLHL29, TNFRSF10D, EXOC5, ACAP2, MMP11, LIM2, HAB1, CACNB1, EXD3, ONECUT1, CSNK1D, KANSL3, BTN2A1, ZNF205-AS1, CD22, THRA, NAB2, NOP2, MZF1, VPS9D1, FAM114A1, CD63, ERMAP, CEP350,
GSTCD, PPP1R26, KNOP1, MTM1, SERHL2, FAN1, GPR15, POM121L2, CASS4, ERN1, MBL1P, PNO1, MEPE, RAB6A, TMEM74B, IFNB1, TTLL7, ZYX, AKAP13, IVD, ABCA4, TBXT, NDFIP1, HIF3A, LMAN2

Down-regulated or lower (300):
S100A6 EDNRB LYPLA2P1 SCGB2A1 BAG6 SHPK MEOX2 TTTY14 CHMP4A RFC4 MET NUBP2 RPL41 NPTX2 ZNF410 DDX3Y ORC5 PSMD11 FTH1P5 POLR3K EXOSC2 HDAC6 COX8A KAT8 CNTNAP3B
LSM12 SLC49A3 ERBB3 R3HCC1 WDR18 ADH5 TMPRSS11D PALB2 SQSTM1 PAX9 RPS16 CNOT1 GCDH KRT8 RRAGB RPLP2 WDR3 POLA2 MTHFR CTSL TXLNGY CLEC4M CUL2 USP48 CPLX2
POLR2L HAUS5 BRCC3 RAD51AP1 FAM3A ALDH3A1 MRPS7 CYC1 ARMC6 POLR2I POU6F1 ZDHHC24 KDM1A HTR1F NUCKS1 ANXA2 DPYSL4 CCN2 SNRPA1 ADAM20 NRIP1 RCE1 PFKFB3 GINS3 TKT
PNPLA2 ZNF212 FZR1 SLIT3 KBTBD4 SEC22A SLC25A10 CCDC85B NAP1L4 FH SRP19 CPAP RPS21 MVK NAGPA RPN1 ENTPD2 TRAF2 VDAC3 U2AF2 NPHS1 STOML2 JPT2 TTC33 RAN
SMYD5 MED8 SUN2 PRORP BAIAP2L2 SESN1 CRY2 TNIP3 EIF4B ZNF337 XPO4 ATP6V0E1 TRAV8-3 RBM19 MRPS12 ZFP36L1 CACYBP FIS1 SYMPK MSH3 TBL2 BORA EEF1A2 SERGEF PEX10
PACSIN2 SSR2 AURKC PFDN1 CD47 FOXB1 NRF1 CD96 DOCK5 FAAP100 KCNC2 DSN1 EIF1AY OLFML3 NOC4L HNF1B PAOX MRPL16 SDC1 TRIO ARIH1 ELK4 UBA6 TPD52L1 FAM66D
PPP3CB ABCB8 CBLB ATG4B KRT81 MECR TTC27 HMOX2 GZMM CENPM LSM2 SRSF1 RRP7A DUS4L PFN1 METTL5 TRIM5 CCDC106 ABCD2 OSGIN2 RNPEPL1 PIGQ GRM8 RPS2 FYCO1
GPATCH3 ARHGEF1 PTGES2 HOXA7 NENF POMZP3 TES ODF1 TNFRSF21 PSMG2 DDX47 SUZ12P1 GCN1 METTL1 LRFN3 DUS2 RND3 SLC52A2 GEMIN2 CD226 SLC38A1 ACADL PEX13 ZFY FKBP2
ACP5 SLC35F6 USP47 CWF19L1 OTUD7B CXCR6 NDUFA9 DPYSL2 ABI2 SLC27A5 CNPY4 MLST8 NECAB3 EML3 VIPAS39 RBM39 PAK4 ENTPD6 TIMM17A KRT8P12 CEP97 PRKY ASCC1 INCENP WRN
NPM3 BNIP1 RRP15 TSSC4 JMJD7 GRWD1 PIN1P1 SDHA CCT5 ALKBH4 TMEM186 G6PD SLC7A5 RFPL2 RINT1 COQ3 PDZRN3 MBNL2 THAP1 EIF2S2 GSK3A CALCA UQCR10 MCPH1 NIPSNAP1
USP9Y SLITRK5 MRM1 SMARCD1 SRSF5 IDH1 DDX51 GMPPA RGCC GMEB1 ATP5MC2 CCDC57 TMSB10 NRP2 KLHL7 MCM10 PEG10 SRRM1 PHB1 P3H1 CD320 GJA1 HSD17B1 HMGCS1 ZNF35
RER1 UTY ACADVL AVPR1B SCGB1D2 IGHG1 HNRNPM FGF17 NAA16 ARAP1 NIPBL SEMA4F ANKRD40 NMB B3GNT4 ANXA13 HSPA9 DIPK1A AGBL5 PSMA2 DNAJC8 TSC2 AAR2 TIMP1 ADAM2

Gene set: KCNK2 knockdown 96h A549
